Organism: Homo sapiens
Source: Harmonizome dataset LINCS L1000 CMAP Signatures of Differentially Expressed Genes for Small Molecules
Set type: small molecule perturbation
Association: gene-small molecule associations by differential expression of gene following small molecule perturbation
Measurement: gene expression by L1000 assay

Increased expression (56):
- 1060P11.3
- ADGRG6 (adhesion G protein-coupled receptor G6)
- AGR2 (anterior gradient 2, protein disulphide isomerase family member)
- AMACR (alpha-methylacyl-CoA racemase)
- ARHGAP29 (Rho GTPase activating protein 29)
- ASNS (asparagine synthetase (glutamine-hydrolyzing))
- ATF3 (activating transcription factor 3)
- CADM1 (cell adhesion molecule 1)
- CCP110 (centriolar coiled-coil protein 110)
- CD200 (CD200 molecule)
- CHN2 (chimerin 2)
- CILP (cartilage intermediate layer protein)
- CLIC4 (CLIC family member 4)
- CXCL9 (C-X-C motif chemokine ligand 9)
- DNAJC12 (DnaJ heat shock protein family (Hsp40) member C12)
- EDEM1 (ER degradation enhancing alpha-mannosidase like protein 1)
- EFEMP1 (EGF-like fibulin extracellular matrix protein 1)
- ELF3 (E74 like ETS transcription factor 3)
- ERBB3 (erb-b2 receptor tyrosine kinase 3)
- ESR1 (estrogen receptor 1)
- FN1 (fibronectin 1)
- FOXO3 (forkhead box O3)
- HERPUD1 (homocysteine inducible ER protein with ubiquitin like domain 1)
- HMGCS1 (3-hydroxy-3-methylglutaryl-CoA synthase 1)
- HOXC6 (homeobox C6)
- IL32 (interleukin 32)
- IL6ST (interleukin 6 cytokine family signal transducer)
- INSIG1 (insulin induced gene 1)
- LEF1 (lymphoid enhancer binding factor 1)
- LIMCH1 (LIM and calponin homology domains 1)
- MAP7 (microtubule associated protein 7)
- MSMO1 (methylsterol monooxygenase 1)
- NEDD9 (neural precursor cell expressed, developmentally down-regulated 9)
- NNMT (nicotinamide N-methyltransferase)
- NR2F2 (nuclear receptor subfamily 2 group F member 2)
- NUPR1 (nuclear protein 1, transcriptional regulator)
- OSBPL10 (oxysterol binding protein like 10)
- PCK2 (phosphoenolpyruvate carboxykinase 2, mitochondrial)
- RETREG1 (reticulophagy regulator 1)
- RGS13 (regulator of G protein signaling 13)
- SCD (stearoyl-CoA desaturase)
- SCNN1A (sodium channel epithelial 1 subunit alpha)
- SERPINE2 (serpin family E member 2)
- SGK1 (serum/glucocorticoid regulated kinase 1)
- SLC7A11 (solute carrier family 7 member 11)
- SLC7A7 (solute carrier family 7 member 7)
- SORBS2 (sorbin and SH3 domain containing 2)
- SPINT2 (serine peptidase inhibitor, Kunitz type 2)
- SYBU (syntabulin)
- TFF3 (trefoil factor 3)
- TMEM47 (transmembrane protein 47)
- TRIB3 (tribbles pseudokinase 3)
- TSC22D3 (TSC22 domain family member 3)
- TUFT1 (tuftelin 1)
- TUSC3 (tumor suppressor candidate 3)
- VCAN (versican)

Decreased expression (29):
IFI6 SLC16A1 MMP12 JMJD6 ENPP2 PSMD2 CYBA PLIN2 CDC20 KRT14 S100A6 OXTR S100A8 PI3 S100A9 NQO1 ADH5 AKAP12 NME4 CD44 KRT5 ID3 MDK LGALS3BP CTSZ
TCN1 HSD17B2 AZU1 DCUN1D4

Gene list: BRD-A62336480_-666_MCF7_6.0_h_10.0_um
